Organism: Homo sapiens
Source: Enrichr library LINCS L1000 Chem Pert
Set type: genes differentially expressed after treatment with a drug or compound
Resource: https://clue.io/

Up-regulated or higher (17):
IGHM, P4HA2, COL4A1, OPLAH, NOTCH1, COLGALT2, MEAK7, COL9A3, CXCR4, IFT122, CCDC144A, MISP, LHCGR, GRN, DICER1, DSG2, DBP

Down-regulated or lower (17):
ADK, OGDH, RENBP, DICER1, DKK3, CACNG5, DYRK1B, ACKR4, BBIP1, HNRNPH3, CDK16, AFF1, PVR, DR1, CASP1, CTTN, ATF1

Gene list: CPC008 PC3 6H-BRD-K14749055-10.0
